Organism: Homo sapiens
Source: BioGRID ORCS
Library: Human CRISPR Library v.1.1 (CRISPRn, knockout, Cas9)
Format: Pool, negative selection
Genes scored: 17995
Analysis: BAGEL
Hit criterion: Score.1 (Bayes Factor) > 0.0
Study: Behan FM (2019), PMID 30971826

Hits (1686):
SARS1, RSL24D1, RRN3, RPS8, RPS4X, RPS3, RPS29, RPS28, RPS23, RPS20, RPS19, RPS18, RPS15A, RPS15, RPS14, RPS12, RPL8, RPL7, RPL5, RPL37A, RPL36A, RPL34, RPL31, RPL26, RPL23,
RPL21, RPL18A, RPL17, RPL15, RPL11, RGPD6, RAN, PSMA7, PSMA6, PSMA3, POLR3A, POLR2A, POLD1, PHB2, PHB1, PCNA, ORC6, NSF, NPIPA5, SNU13, NEDD1, MCM7, MCL1, MARS1, MAD2L1,
LSM3, LRR1, KIF11, IARS1, HSPA9, HSPA8, H2BC9, H2BC4, H2BC3, GPN2, GAPDH, FAM86B1, ERH, EIF6, EIF4A1, EIF1AX, DHDDS, DDX56, DARS1, CSE1L, CPSF3, CPSF2, CDK1, CDC27, BCL2L2-PABPN1,
AURKB, ATP6V0C, ATP2A2, ABCE1, TSLIG1, YARS1, XAB2, WDR33, VPS25, UBL5, UBE2I, POLR1F, TTC27, TOP2A, SRP54, SRP19, SPC24, SNRPG, SNRPF, SNRPE, SNRPD3, SNRPD1, SMU1, PRELID3B, SF3B5,
DTL, TUBB, MED6, NARS1, SRSF3, PRPF19, OGT, RRM1, RCC1, SF1, PAFAH1B1, RBBP4, SEC61A1, RPL3, KIF23, SPC25, PRPF31, SSU72, VMP1, PPWD1, POLR3B, ARL2, RPA1, POP5, RPA3,
NOL6, CIAO3, WEE1, AARS1, DAD1, SF3A3, SART3, CDIPT, SPOUT1, EIF3I, CDC23, LYRM4, TSR1, PSMB3, DHFR, RBMX, BIRC5, ENY2, SAE1, DYNC1I2, NIFK, RPL19, RBX1, XRCC6, TONSL,
RBM14, MAK16, TMA7, RPL13, POLR2F, PSMB6, PUF60, HEATR1, RPL10A, NEDD8, PRPF38A, PWP2, CKAP5, WDR1, SRSF2, PSMA2, COPB2, RPS11, SF3B6, SNRPA1, IMP3, TCP1, INTS11, SYMPK, PRELID1,
CCT4, EIF3F, GTPBP4, RPS7, LONP1, RPLP1, RUVBL2, EIF4E, PAK1IP1, SEM1, TMED10, RACK1, PRMT1, SOD2, GTF2A2, BUB3, RPL30, ACTL6A, EIF2B2, UBA52, ERCC3, UPF2, POLR2B, SEC13, VPS28,
WDR77, EFTUD2, CHMP2A, TRMT112, NAT10, TRAPPC3, LSM5, ANAPC10, EIF5A, CCT8, TTI1, CTDP1, RPL32, SF3B1, COPS5, RINT1, PLK1, LETM1, GINS1, ECD, FAU, MCM3AP, DHPS, CDK7, PRPF8,
DTYMK, NCBP2, NAPA, UBTF, ISCU, SLU7, MED11, TPR, THOC2, RPS21, MPHOSPH10, ESPL1, KAT8, NOP58, TUBG1, DYNLRB1, ALDOA, RPS16, RBBP5, RANGAP1, SACM1L, MCM2, CDC20, SNRNP200, EEF1A1,
RPL27A, RHOQ, MED20, XRN2, RPL13A, PDPK1, GINS2, HMGCS1, CDK9, RPAP1, DHX9, EXOSC2, CCT3, NAA38, ARIH1, TUBGCP4, NCBP1, SF3B3, ATP6V0D1, UTP15, NOP16, POLR2C, TOP3A, GTF2H3, TRAPPC1,
CRNKL1, CDIN1, EEF2, EIF3A, EIF4A3, SNW1, YJU2, DKC1, SNRNP25, LSM7, NAA50, CINP, SRBD1, NDUFC2-KCTD14, NUTF2, KANSL2, UXT, EIF2S3, RPS5, PPP4C, QARS1, PPIL2, SS18L2, COPS2, ARMC7,
ENSA, DBR1, CDC5L, NOP56, GINS4, SDE2, PCID2, PGD, RPL4, XPO1, CCT6A, HAUS1, NUP85, SEH1L, RPL24, RPSA, TRNT1, DDX47, RPLP0, BCAS2, LSM2, CTNNB1, NKAP, ZBTB35, PRC1,
UTP4, ZPR1, COPS8, BUD23, NIP7, RPA2, UTP6, TBCA, KRR1, USP39, EIF3CL, CCNK, KARS1, DDB1, TCEAL7, WDR75, RPL12, TXNL4B, MRTO4, GTF2B, PMF1-BGLAP, RPL7A, INTS9, NRF1, EIF3B,
ACTR10, TUBGCP6, NUP160, VARS1, CLP1, CENPK, IGBP1, RPS6, LSM4, DCTN4, PSMB5, LAS1L, ERCC2, HAUS3, VCP, TNPO3, POLR2D, RPL27, EIF2B4, SUPT5H, CNOT3, SPDL1, ARFRP1, NAA15, NUBP1,
RPL29, CHEK1, PHAX, GPHRA, TOP1, ATP6V1A, GET3, TAF6, GUK1, ANAPC1, FIP1L1, ATP6V1E1, DDX54, TRAPPC8, TICRR, FNTB, CDK11A, BMS1, TSR2, DNAJA3, TOMM22, POLR2K, H2BC7, SOD1, PPP1R8,
TARDBP, SEC61G, RPL22, LTO1, MRPL34, SRSF7, U2AF1, GGPS1, RHEB, ZWINT, HNRNPL, BRF2, MCM5, PPP1R12A, SNRPB, DHX37, RTCB, RPL36, WDR43, MAT2A, PSMC3, NSL1, PFDN6, DDX21, LUC7L3,
SKP1, GEMIN4, RPL38, COPB1, RIOK2, SUPT6H, RPL6, SIN3A, PCYT1A, CDT1, TAF1B, GTF2H2, DUT, EXOSC6, NUP93, NPLOC4, POP1, INTS8, ABT1, RPF2, HAUS6, ALG1L1P, DHX15, H3C13, EPRS1,
ATP6V1B2, ELAC2, SNRPD2, PRIM1, TIMM13, GNL3, UFD1, EIF1, CENPA, PAM16, DIMT1, RPP38, TP53RK, POLD2, CDC16, ELOC, PES1, SCD, TPX2, RAD17, CENPM, RNPS1, CARS1, EIF3D, H2BC11,
SMC4, RAD1, NCAPD2, ABCB7, CHAF1B, GET1, DDX39B, MEPCE, SSRP1, LARS1, RPL35A, DENR, PKMYT1, GTF2E2, CCNA2, ALG2, UTP20, GABPA, TTC4, ZNHIT2, CDC123, MAGOH, OSGEP, UBA1, DDX49,
TTC1, CAPZB, RPLP2, PSMD11, AAMP, ACIN1, NRDE2, SUPT16H, RFC5, EIF2B5, ELP5, DDX6, HJURP, PSMG4, CHCHD4, MCM6, MED31, SF3B2, POLR2H, SYS1, UBE2M, AQR, RCL1, PSMA4, ZBTB11,
RPL14, RRS1, TARS1, DDX20, ELL, EXOSC9, NAA20, ATP5F1A, MED4, FDX2, ATP5MG, TFIP11, FARSB, POLR2I, SPCS3, RPL18, WDR12, ILF3, ATP5PB, PSMD6, SBDS, RPS9, SNRNP35, RABGGTB, CCT2,
CCNH, PSMB7, ELOF1, GOSR2, MYBBP1A, TIMM9, MED18, YRDC, DDX18, NPAT, TUBGCP2, SDAD1, MFAP1, NGDN, GEMIN5, SKAP2, POLR1C, DNM1L, DPH3, DHX16, ATP6V1H, OGDH, VDAC1, MICOS10, EIF2B3,
CDC73, POC1B-GALNT4, INTS4, CDC7, MED28, CLNS1A, UTP11, WARS1, NUP62, RFC2, ENO1, GTF2E1, MED30, RFC4, COPZ1, SNAPC1, ELP3, SF3B4, PITRM1, LCE1E, HORMAD1, RBM17, POTEM, ERVW-1, RNMT,
CUL3, PSMB4, INTS2, TIMM10, ELP6, DDOST, PKM, MFN2, TANGO6, DUSP22, RSL1D1, DDX10, THOC5, RAE1, EXOSC4, PRAMEF6, DNAJC9, TXNL4A, SUPV3L1, SRFBP1, SF3A1, WDR18, ARCN1, GARS1, HSP90B1,
CHERP, CPSF1, PSMD12, TRAPPC11, VMA22, GRPEL1, CSTF3, CIAO2B, DCTN6, IMP4, CTCF, NUDT21, PRPF38B, RRP9, LEF1, NSA2, PSMC6, GTF2A1, ELP1, DCTN3, NOP14, MTOR, ABCF1, PFDN2, BANF1,
TSG101, PPAT, HSCB, TAF2, ECT2, PRMT5, UTP25, NUF2, BYSL, PFDN1, SRSF1, MDN1, RPS24, TMEM258, HCFC1, PABPN1, URI1, HSPE1, SNRNP70, EAPP, PRPF4, THG1L, POP4, PPA1, POLR2L,
SCAP, NMD3, METTL14, TCERG1, GEMIN7, XRCC5, DDX41, EIF2S1, SBNO1, WDR82, HAUS5, COPS6, CRCP, TUBA1C, SAP30BP, EXOSC7, NOC4L, WDR70, POLR2G, TAF1C, PCBP1, SF3A2, TTK, DONSON, RPP21,
TBCD, HAUS7, VCX, BOP1, ZCCHC9, INTS7, SMC1A, PPIL4, DSN1, NLE1, CWC22, NOL7, TRRAP, MOCS3, COPA, RARS1, PSMD3, CLTC, EXOSC8, RNF113A, CDC45, EIF3C, ATP5F1B, GNL2, PLK4,
RMP64, ALG14, POLR3K, NUP133, CDC37, PYROXD1, ETF1, GEMIN6, DOHH, POLR1B, FNTA, CTU1, FARSA, INTS6, SNUPN, TUBA1B, NHP2, SLC25A3, CTSS, PDCD11, NDUFAB1, RRM2, RPP30, NUCLEOLIN, NOB1,
NOL9, GET4, EXOSC3, MRPS10, IPO13, PABPC1, NOM1, POLR2E, MTREX, PPP1R11, YEATS4, SRSF10, NOL10, USP17L5, SRPRA, RUVBL1, YAE1, GTF3C5, RBM22, DYNC1H1, ANKLE2, MRPL41, POLA2, KIF18A, TRPM7,
NCAPG, BRF1, MMS22L, PPP1CB, PLRG1, SNF8, SMC2, SKIC8, ACTG1, HNRNPC, LCE1F, HYPK, CCNC, GPN1, ATXN10, CCNL1, GTF2H2C, SRSF11, TRA2B, IGF1R, H2AC14, POLE, CCT7, GMPS, PSMD14,
TACC3, PHF5A, PSMG3, ATRIP, RFC3, DDX27, NUP88, FTH1, RNF20, PSMD1, POLD3, RPS13, GGTLC2, MRPS16, FSAF1, RBBP6, RPL23A, ACLY, MZT1, DDX59, CCDC59, RPF1, PDRG1, RPP14, DAXX,
BRIX1, NOP10, TTI2, MAX, POLR3C, ALYREF, YY1, GAK, THAP1, COPG1, MRPL47, IPO11, MCM4, NUP205, EXOSC5, ADSL, SLC2A1, LUZP6, GRWD1, RABGGTA, NVL, SRRT, TOPBP1, SMC3, NUDC,
ORC4, QRSL1, ALG1, DPY30, CFAP298, AFG3L2, MT1E, SEC62, PPP1R7, RPL28, MMS19, PCF11, MED22, HAUS4, TRAPPC5, KRTAP5-10, U2AF2, ZNF335, RAC1, TOMM40, NCAPH, PRPF40A, SAMM50, KIF14, DNAAF10,
RIOK1, CENPN, RNGTT, RPS2, WDR3, UPF1, KPNB1, PNN, 729574, CTNNBL1, DNAJC17, MAD2L2, PMF1, STX18, TXN, GOSR1, TBC1D3F, THOC1, INCENP, NDUFB3, RBMXL1, NAPG, THOC7, LTV1, MRPL4,
UTP18, PELO, PPP2R1A, VIRMA, FBXO5, MRPL36, AKIRIN2, SLC9B1, PSMA1, POLE2, H2BC6, DHFR2, NAMPT, CHORDC1, AFG2B, KRTAP4-11, CEP192, USP37, ORC1, H2AC17, DNAJB11, PPP1R15B, NDUFS5, TELO2, METAP1,
AATF, SCFD1, PSMA5, SPRTN, EIF3J, AFG2A, NUP43, NUS1, VMA12, RAD51, RPL35, MASTL, H3-4, BCLAF1, URM1, ADAT3, THOC3, RWDD4, ATP5F1D, KIF20A, NUBP2, LSM11, FDXR, RPE, ORC5,
NOL12, SUZ12, ISG20L2, FCF1, ACTR2, DCTN5, SUPT4H1, PPP1R10, VPS26A, ATP6V1G1, NUP155, WDR36, INTS3, SSX4, STT3A, PDCD7, TAF8, CDX2, CRCT1, EMC2, NUDCD3, DDA1, EMC3, GBF1, DNTTIP2,
MRPS14, ARF4, COPS4, RPS27A, POP7, USPL1, DDX51, CENPC, DIDO1, RRP7A, CENPW, SLC16A1, DMAP1, EIF5, U2SURP, TRIAP1, MED27, TRIM49D1, PISD, ATP5PO, CHAF1A, PTAR1, ANAPC4, BUB1, KRTAP5-11,
YJU2B, RPL7L1, PREB, UBA2, TAF1, ESS2, HTATSF1, PSMC1, SRPRB, CMPK1, POLR1A, YBX1, CIAO1, SSBP1, EIF3E, NOC2L, SMS, TBCB, EXOC3, ELP4, HMGA1, SARS2, NAA30, HNRNPK, POLRMT,
IMPDH2, MCM3, SLC35B1, SRP68, METTL16, MCRS1, EGR2, USP1, RBM25, SLC30A9, RRP1, SFPQ, RAP1A, WDHD1, HNRNPH1, RARS2, DAP3, SLC33A1, ATP6V1D, CCT5, UBB, H2BC13, CSNK2B, MED17, PPP1R2,
PAXBP1, SRP9, MBTPS2, POLR3E, STRAP, H3C14, TBL3, SNRNP27, PRPF6, ASH2L, PSMD4, PMPCB, TEX10, CYCS, S100G, LSM10, KNL1, BCCIP, HNRNPU, TM9SF3, MED19, SMG1, IFITM3, GNG11, LIN52,
KRTAP5-6, CACTIN, EED, OIP5, KIN, EIF2S2, TUBGCP5, KRTAP9-4, CDC6, ATP1A1, HAUS8, USP10, CCNB1, NUP98, PSMB1, POLR1H, MARCHF5, RTF2, GNB1L, TIMELESS, NDC80, YTHDC1, SRF, KANSL3, TIMM22,
EBNA1BP2, UQCRB, SENP6, UCHL5, NELFCD, SGO1, PELP1, OPA1, ZNF574, HNRNPM, URB1, TUBGCP3, EEF1G, VPS52, CCAR1, MRPL18, NUP214, USP5, TMEM216, INTS1, WDR5, ATP5PD, METAP2, TAFAZZIN, YTHDF2,
FAR2, RBBP8, NXT1, POLR3F, DHX36, BUD31, H2BC15, TCOF1, SETD1A, DHX38, INTS12, WBP11, CMTR1, CFL1, HNRNPA2B1, SLC7A6OS, DDX52, GTF3C2, LENG1, NAA35, UQCRFS1, SAP18, CENPL, EIF3M, POU5F1,
CCDC12, UBE2L3, GPS1, CDAN1, COPE, GTF3C4, LRRC37A3, MRPS18A, PFDN5, LSG1, CWF19L2, TERF1, AHCTF1, POLR2M, ALG11, CSNK1A1, PNPT1, SMC5, PFDN4, TRMT5, MCMDC2, RPS25, OSTC, ELOB, PAICS,
SMG7, CTR9, MED9, ANAPC5, F11R, TAF7, NAA10, LIMS4, NXF2, H2AZ1, AKR1B15, AP2S1, CHMP6, SSB, PGGT1B, ZNF236, ZNG1A, SLC31A1, MARS2, GPN3, PSMD7, MBTPS1, SRRM1, PSMB2, DDX24,
MRPL32, DHX35, CLASRP, DDX46, DLST, TYMS, GFM1, GINS3, COG1, URB2, IARS2, SNAPC3, MED14, KCMF1, RBM19, ATP6AP1, GTF3C3, LAGE3, STARD7, FAM204A, CENPE, RPS19BP1, NT5C3A, NOP2, MVD,
ILF2, UTP14A, RAD9A, TUT1, GPI, AKTIP, SMG6, DBF4, AIRIM, CEBPZ, RTN4IP1, NDUFA3, MED21, CTU2, PA2G4, RRP15, NOLC1, MSTO1, MRPL11, RNF168, H2BC8, SUMO2, TPRKB, FAM32A, RUMY4,
RPAP2, EMC7, RMI1, TGS1, NDUFB9, ZBTB17, TAF12, NOP53, MIS12, POLR1E, SON, STRIP1, PRP4K, NUP54, RBM10, GPATCH1, SRP72, GTF3C1, SMNDC1, WAPL, TPI1, DGCR8, IFNA21, INO80B, TRIP13,
TFRC, ATP2B1, INO80, FAM50A, HSD17B12, KTI12, MCMBP, EIF5AL1, NDUFC2, C9orf78, RBM39, MRPL50, CTAGE9, HARS1, GEMIN8, KNTC1, NMT1, MAD2L1BP, TAMM41, MTBP, GART, TSEN15, PRAMEF5, GBE1, INTS15,
TSEN2, TMSB15A, DNAJA1, AK6, RPL37, H4C11, FUBP1, MRPL43, SDHC, NUP50, SUDS3, H2AC6, EIF5B, ARL1, ATP5F1C, BRD4, FURIN, PMPCA, FMC1-LUC7L2, NDOR1, SDHB, GOLT1B, EXOC5, GOLPH3L, GML,
ZNF705D, PPAN, HYDIN, ICOS, NDUFAF3, TXNRD1, COG4, RASA4, CCDC174, SNAPC5, CRKL, ZNG1C, BET1, CFAP20, MTFMT, HUS1, NCAPH2, RAMAC, LSM14A, AP2M1, MRPL37, ZC3H8, RFK, EIF3G, MRPL17,
KGD4, GGTLC1, LGALS9, PSMC4, RPTOR, MED10, CHD1, HMGCR, WDR46, HAUS2, BUB1B, UNC45A, GMPPB, CENATAC, SPDYE1, PRB1, PGAM4, WBP4, SNAPC2, INTS10, RAB6A, RBM28, MYC, SUCLA2, SLC39A7,
YKT6, TOMM20, COQ3, SNRPC, TUFM, SNRNP40, IL7, MRPS33, SNAPC4, MRPL51, TAF10, TMEM183A, MTRF1L, SLC25A5, CMC1, VCY, PPIE, TVP23C-CDRT4, NDUFS2, KANSL1, POLA1, ZNF207, UQCRQ, TRMT11, GSTA5,
PRPF39, RTF1, NELFB, PNMA6A, EFL1, LENG8, PTTG1, CXXC1, LCE2A, DUXA, MLST8, UROD, POM121C, ZNF486, DPPA3, MED29, RPS10, TOE1, KRTAP21-1, TLR8, RPN2, CIAO2A, PPP2CA, PAF1, LCE2C,
TTF2, RPP40, DEFB125, NUDT4, SCGB1C1, IRS2, OSBP, ARMCX6, MRPS34, ORC3, FXYD6, CDCA8, TMX2, MTHFD1, ANAPC2, ARPP19, ABHD17A, CUL1, SYF2, MRPS11, TFAM, ZNF141, LSM6, FAM86C1P, ESF1,
TMA16, MIX23, DIS3, NARS2, ACTR8, POLR1G, HINFP, COX10, COG7, FASN, WDR25, EWSR1, IK, TDP2, ASCC3, HMGN5, CHMP4B, DROSHA, TIMM50, CNOT7, MRPL39, RFT1, G2E3, MRPL44, GOLGA6A,
SPIC, MRPL21, RMND1, UBE2N, ZNF69, DEXI, ATP6V1F, TLK2, KRTAP4-8, IFNL2, UBE2D2, MRPL35, MRPS25, TAF1A, CCT6B, GPKOW, ANAPC11, UBXN2B, CSNK2A1, VPS53, TMEM242, SLC39A10, SMARCB1, COX17, RFC1,
TSEN34, MATR3, NFYC, POLR1D, UPK3BL1, PWP1, UBE2V1, ATP5ME, TCP11X2, IMMT, COXFA4, GJA1, CNOT9, MRPL46, ATP5MJ, GNAQ, UBE2C, RNPC3, OTUD4, MCTS1, COA5, MRPL10, RAD21, PNO1, ZNF221,
SPCS2, BANP, SASS6, NUP58, TAS2R19, SDHD, GATB, TAF13, H2AC19, SERBP1, RAP1B, DCTN2, BCS1L, TAF1D, STARD6, CCDC172, LRPPRC, CCDC86, MRPL38, PRR13, MANSC4, NPM1, SINHCAF, H2BC5, DDX55,
CIT, ICE1, UBR5, ANLN, MRPS21, HNRNPD, NUMA1, IFNGR1, AMY1B, RPAP3, PFN1, VPS18, DCP2, RBMX2, ZZZ3, PRKRIP1, NDUFA6, PCDHA8, EXOC1, MRPL58, NDUFAF1, ZNF83, HTR3C, MRPS6, TPK1,
MCPH1, DNAJC8, ZNHIT6, RBM42, MED26, GTF2F2, TRMT61A, UBE2H, MCM10, GZMA, RNF8, EIF4E3, OXA1L, FCGR1BP, UQCRC1, SMARCE1, PRPF18, MPPE1, CHD4, LCE2D, ZNF559, PDCL3, NUP42, PSPC1, SNX6,
CPSF6, MAD1L1, LCE1A, WDR48, NOL11, TRAPPC2, ISY1, NDUFS7, UBAP1, NFS1, LCN1, CKS2, ARF1, FAM91A1, COX6B1, HUWE1, MRPL14, KRTAP5-8, RRAGA, AGR3, VPS13D, SMG5, ZNF441, GTF2IRD2B, GEMIN2,
SLIRP, DNLZ, LIMS3, PSMD8, CDC42, PTMA, MRPL23, ATP5MGL, DDX1, SURF6, EXOC2, DEFB129, H2AC18, WDR74, C4BPB, THAP5, GAR1, BAP1, DNAJC11, NDUFB6, TM9SF2, OTOP1, WBP1, TSLIG2, ARPC4,
TMSB4Y, NAF1, DMAC1, AGK, RBM48, COQ4, BARD1, FPGS, MIS18A, POTEJ, PTMS, MTERF4, CFHR3, CIMAP3, TIPIN, NDUFV1, KRTAP5-1, ZNF32, TUBB4B, MRPL57, ELP2, PGAM1, CIRSR, CCDC63, MTRF1,
TIGD4, ANKRD49, CFAP96, UBR4, LIN28B, CDC40, KDM8, ACTB, DEPDC1B, RB1CC1, COX7B

Screen: Cell-essential genes in COLO 320HSR
Genes with a Scaled Bayesian Factor (BF) greater than 0 were identified as fitness genes (hits) for this cell line in this CRISPR screen. The modified BAGEL analysis computed gene-level BFs by the sgRNAs by averaging them instead of summing them. A 5% FDR threshold was used.
Cells: COLO 320HSR (Colonic Adenocarcinoma Cell Line)
Setup: Timecourse, 14 Days
Phenotype: cell proliferation
